Hoxa10 KO mouse GSE6439 sample 1535
Mus musculus, Enrichr library Gene Perturbations from GEO

Study: GSE6439
Set type: genes differentially expressed after knockdown, knockout, mutation or overexpression of the named gene
Resource: http://www.ncbi.nlm.nih.gov/geo/

Up-regulated or higher (349):
2510022D24Rik, 2600001M11Rik, AA545190, Abcc1, Abcc9, Acot8, Acy3, Adam15, Adck1, Adm, Alcam, Aldoc, Anln, Anxa3, Apoa4, Apoc4, Aqp7, Arhgap45, Arhgap5, Atg13, Atp1a1, Atp1a2, Aurkaip1, Aurkb, Bach1,
Batf3, Bex1, Birc5, Bmp2k, Bmp8a, Brca1, Btd, C76132, C78513, C80171, C80360, Ca6, Cacna1s, Camsap1, Casp3, Cbl, Ccrl2, Cct6a, Cd4, Cd70, Cdc23, Cdc45, Cdc6, Cdh13, Cdh16,
Cdhr5, Cdk1, Cenpb, Cep89, Chia1, Chrna7, Cks2, Cldn4, Cldn7, Clpx, Cnih4, Cnot3, Cntfr, Col17a1, Col4a5, Col8a1, Coq7, Coro1a, Crabp2, Crct1, Cripto, Cstf3, Ctnnd2, Ctss, Cx3cl1,
Cxcr4, Cxcr5, Cxxc5, Cyb561, Cyp2j5, D18ERTD232E, D4Ertd335e, D530037H12Rik, Dbndd2, Ddc, Ddr1, Ddx41, Ddx52, Defa30, Dnase1l3, Dpp3, Dsg2, Dusp12, E230006M18Rik, Ect2, Eef2k, Egfl8, Elp2, Eno1b, Enoph1,
Erbb4, Etv1, Etv2, Exoc4, Exoc7, Ezh2, Fabp5, Fam241a, Fcgbp, Fcho1, Fdps, Fen1, Fndc7, Frrs1, Frzb, Fut2b, Fzd1, Gadd45b, Galc, Galnt3, Gcat, Gcgr, Gcnt1, Gdf5, Gjb2,
Glycam1, Gmnn, Gnb4, Gosr1, Gpx5, Grem1, Grwd1, Gsdme, H2-D4, H2-M1, H2-Q1, H2-Q10, H2-Q8, H2ac6, Haus5, Hba-x, Hbegf, Hck, Ppox, Hells, Hes3, Hmgb2, Hmgb3, Hmx1, Hps4,
Hr, Hs3st3a1, Icam5, Ifit2, Ifit3, Ifitm6, Igh-VJ558, Igha, Ighg, IghmAC38.205.12, Ighv1-54, Ighv1-74, Ighv3-6, Igk-V1, Igk-V28, Igkv1-117, Igkv15-103, Igkv16-104, Igkv2-112, Igkv4-55, Igkv4-70, Igkv4-74, Igkv7-33, Igkv8-30, Ihh,
Ikbip, Ikbkb, Il12rb2, Il18r1, Il6ra, Isg15, Itpa, Jag2, Jmjd8, Junb, Kcna6, Kcnd3, Kcnq2, Kdm5d, Kif22, Kifc3, Kin, Klhl24, Lgals3, Lhx3, Lhx5, LOC100045292, LOC100046275, LOC100046359, LOC100505009,
LOC544903, LOC634594, Lypd8, Map3k11, Mast3, Maz, Mcm3, Mcm7, Meis1, Met, Mettl1, Miox, Mki67, Mmp11, Mov10, Mrps10, Mrps15, Msmo1, Msx2, Mtrex, Myl9, Nav1, Ndst1, Nfkbiz, Nmrk1,
Nos3, Nr3c1, Nrap, Nsmf, Oprl1, Orm3, Os9, Ovgp1, P2ry2, Pacrgl, Pam, Parg, Parp1, Pcna, Pdia6, Phxr5, Pigk, Pik3r2, Pitpnc1, Pld3, Plk4, Ccn3, Pmpca, Pola1, Pon3,
Prap1, Prc1, Prelid3b, Prg2, Prim1, Prim2, Proc, Prss58, Prss8, Psat1, Ptpn12, Pycr2, Pycr3, Pygb, Rab3d, Rab8b, Racgap1, Rasgrp1, Rbl1, Resp18, Rest, Rfx1, Rgs8, Rhoj, Rnh1,
Robo3, Rps6ka1, Rragd, Scaf11, Scx, Sebox, Sec63, Sema3c, Serpina1e, Setd4, Sez6l, Sh3bp5, Sh3pxd2a, Shh, Shmt1, Slc20a1, Slc26a2, Slc27a3, Nat2, Slc66a3, Slfn2, Sox4, Sp1, Spart, Spdl1,
Sphk2, Spint2, Spr, St6gal1, St6galnac5, Stat1, STRA13, Swi5, Tab3, Tacstd2, Taf15, Tcerg1, Tfap2c, Tfip11, Tgoln2, Thrap3, Tmem106c, Tmem115, Tmprss15, Tnfrsf11b, Tnfrsf18, Tnxb, Top2a, Tpo, Trgv3,
Trp53i13, Tspan32, Tst, Tulp2, Twf2, Ube2s, Unc93b1, Vac14, Vamp1, Vars1, Vipr1, Blm, Vps72, Wasf2, Wnt4, Xrn2, Ywhae, Zbtb17, Zdhhc3, Zfp101, Zfp143, Zfp692, Zmynd8, Zscan12

Down-regulated or lower (251):
2010010I01Rik, 2610042L04Rik, 2610524H06Rik, 2810040C05Rik, 4833439L19Rik, AA589418, Abcc2, Abhd5, Acsl1, Acta1, Actn2, Adam12, Adrb2, Ankrd13c, Dao, Apc2, Arf2, Art3, BC026585, BC094435, Bid, C1qbp, C1qtnf3, C79130, Ca3,
Ca5a, Cacna1e, Cbr2, Cckar, Ccr3, Cd302, Cdh1, Cdo1, Ces1d, Cfd, Chil3, Chpt1, Cidec, Clec4a2, Clgn, Cma2, Cog6, Col15a1, Csf2rb, Ctla2a, Cuta, Cxcl14, D12Ertd123e, D4Ertd58e, D7Wsu130e,
Dcun1d2, Defa2, Defa26, Dio2, Dmpk, Eef1b2, Efhd1, Eid1, Eif4a2, Eif4g3, Endog, Epb41l2, Ephx2, Epor, Erv4, Esyt1, Fam162a, Fmo1, Fmo3, Fn1, Fst, Fstl1, Fxyd7, Gabrg2, Gja1,
Glul, Gm10845, Gm13290, Gm14326, Gm15987, GM19286, Gm20362, GM2397, Gm2897, Gm4354, Gm7775, Gna13, Gnptg, Gpr19, Gpx1, Gzma, H2bc1, H2bc4, Habp2, Hcn1, Hopx, Hoxa10, Hoxa11, Hoxa9, Hoxb1,
Hoxc4, Hoxc5, Hp, HPVC-PS, Hs3st1, Hsph1, Htatip2, Htra1, Hypk, Icmt, Igfbp7, Il13, Il2rg, Immp1l, Inhbb, Itih1, Itm2a, Ivns1abp, Jak2, Kcna7, Kcnab1, Kctd12, Rbp2, Klk1b16, Klk1b9,
Krt16, Krtap5-4, Krtap6-2, Lin7b, Lipa, LOC100048884, LOC674800, Lta, Lum, Ly86, Map3k6, Map4k2, Mark4, Mc5r, Med22, Med23, Mela, Meox1, Mesp1, Mest, Morc4, Mpc2, Pfn2, Mrpl42, Mrpl55,
Mst1, Mstn, Ncoa2, Ndfip2, Nfe2, Nptx1, Nr4a1, Nsg2, Opn1mw, Oprd1, Orm1, Pacrg, Papolb, Pbx2, Pcdh12, Pcsk7, Pdia3, Pdlim3, Pecam1, Phf12, Phox2a, Phox2b, Pkdcc, Pla2g2a, Pla2r1,
Plac8, Plau, Prmt3, Prss12, Prss39, Prxl2a, Pspc1, Ptger3, Ptger4, Ptges, Pthlh, Rbpj, Reln, Rev3l, Rora, Rps25, S100b, Sel1l2, Selp, Sema3f, Sema5a, Sgip1, Shkbp1, Slc12a5, Slc1a2,
Slc39a8, Slc4a1, Slc6a15, Smad3, Smoc2, Sncb, Sox5, Sprr3, Srgap2, Stc1, Stmn2, Sult1d1, Sult2a2, Suv39h2, Syn2, Tacr2, Tal1, Tbc1d15, Tbxa2r, Tek, Tff2, Tha1, Timm8a2, Timm8b, Tiparp,
Tnni3, Trap1a, Trav6-2, Trim11, Tspan5, Tub, Tubb3-ps1, Tubg2, Ubd, Ublcp1, Upk2, Usp25, Vcan, Vegfa, Vmn2r10, Vps37b, Wipf1, Wnt1, Wnt11, Wnt6, Xcl1, Xpo1, Zbtb16, Zfp125, Zfp326,
Zxdb
